Gene list: AB-05-JR93_0.1uM
Species: Homo sapiens
Database: Harmonizome dataset NIBR DRUG-seq U2OS MoA Box Gene Expression Profiles
Description: Dose=0.1uM, Ketoprofen, Non-Steroidal Antiinflammatory Drugs targeting PTGS2 (Novartis, 3825)
Link: https://pubchem.ncbi.nlm.nih.gov/compound/3825
Set type: drug perturbation
Association: gene-drug perturbation associations by differential expression of gene following drug perturbation
Measurement: gene expression by RNA-seq

Increased expression (1):
IFI27L2
